# Cell-essential genes and growth restrictive genes in TMD8

Organism: Homo sapiens
Source: BioGRID ORCS
Library: GECKO v2 (CRISPRn, knockout, Cas9)
Format: Pool, positive and negative selection
Genes scored: 18862
Analysis: Mann-Whitney U test
Hit criterion: Score.2 (FDR) < 0.05
Study: Reddy A (2017), PMID 28985567

The authors screened lymphoma cell lines and determined which genes are significantly enriched or depleted after 14 doublings.

Hits (1570):
H2AZ1, FRYL, RPL41, CIAO2B, DYNLL1, NDUFA13, MIEF1, SKIC3, MED30, SF3B4, DPH6, SS18L2, POLG2, CXXC1, ELP5, P3H3, MTFMT, HDDC2, IGLON5, TARS1, CAPZB, SNRPD2, COA5, EIF3J, RIF1,
CSTF3, DHX8, DDX39A, SMC4, SLC28A2, RBMX, TOE1, DYNC1H1, RAD21, SRSF1, PRKDC, NDUFS7, MED6, HINFP, VPS25, GAK, RNPS1, GARS1, CTU2, ATP6V0C, POLE2, LAS1L, BCAT2, RPL7, LTK,
RPA3, RCC1, HADHB, RPS15A, SLC25A26, SUPT5H, RBX1, CDIPT, ALDOA, PSMA6, DDX54, CA11, PET100, MYH14, COG4, RPS23, ST13, NUBP1, ARGLU1, MRPL12, CRCP, LILRB5, GIGYF2, PSMC5, MRPL27,
KPTN, SCO1, CPSF4, NIP7, BRF1, IARS1, COQ2, ALG5, SMC5, OSGEP, RPS28, ZNF547, EIF6, MSTO1, MRPL57, LOC7795, NLRP11, PKMYT1, AK6, RPL13, RPL18A, DBR1, LARS1, RPL5, SLC45A2,
TUBGCP4, B3GAT3, ERAL1, BUD31, CDK2, PRPF38B, ALAD, SINHCAF, JDP2, FDXR, SLC7A1, ZNF649, YARS2, EXOSC2, RWDD4, MRPS12, NDUFS8, RBM17, NMNAT1, TAF1B, ISYNA1, SPC24, FARS2, POLR2K, RBM22,
PHB1, WDR70, PISD, UXT, NMT1, TAF12, USP48, PDCD2, DUT, SYT5, GRPEL1, OGDH, SMARCB1, GAR1, RPL37A, INTS5, PPCS, STT3B, UPF1, RFC5, POLR3F, SMIM13, SNRNP70, TNNI3, PMPCB,
ANGEL2, HSPD1, WDR77, SIGLEC9, TXNL4A, ZNF574, RPS11, CARD11, PSMG2, MTHFD1, HARS1, APEX2, CCNA2, MRPL34, ZBTB11, ATP5ME, DDIT4, PCNA, MDM4, MRM3, HSF1, DCAF5, ELMO3, MAD2L1, CENPW,
DDX49, SSB, CPSF2, ELP2, KIF4A, PSMD1, HSCB, MTO1, NARS1, OAZ1, LCE1B, ATP5PB, CYB5R4, IMP4, MTIF2, BCLAF1, DDX28, PMPCA, TBP, STK38L, TINF2, COX4I1, FPGS, AAMP, RPA2,
FBXO11, RPS19, PDSS2, TELO2, PKD1, ZNF335, COX5A, ARIH1, RNF113A, HHEX, MRPS21, DNAJC17, RPS6KB1, TCP1, POU2F2, C17orf75, CLDND2, CSTF1, HMGCS1, RPS10-NUDT3, ZBTB3, UBE2D3, WDR55, REV3L, VMA22,
DNM2, CDK9, FNTB, PGAM1, WDR74, FASN, ZNF419, ZNF460, JSRP1, RALGAPA1, GPAT4, EXOSC3, HNRNPU, FOXRED1, KAT7, TAF10, RCE1, NELFB, BATF3, LIPT1, EEF2, DHPS, FDX2, MRPL13, RPL8,
CYTH2, HSPA8, RPIA, DHX36, DRAP1, TNPO3, NDUFC2, RPL23, CACTIN, SPHK2, MVD, DCTN1, NDUFA3, ABCC5, DDX5, PRIM2, COQ7, CMIP, PSMD12, NOP16, SMU1, TRMT112, YPEL5, ANKRD17, ERCC3,
ALDH16A1, TRAIP, EPN1, UROD, WDR33, YJU2B, RHOA, SART3, DDX18, PSMD4, TIMM22, POLD2, ATP5F1A, THOC3, CD79B, NUF2, RNASEH2B, RPN2, VASP, DDA1, PRELID3B, VKORC1L1, PPIL1, MRM2, RPL21,
ZNF580, DNLZ, RRS1, VHL, HNRNPC, NAA30, SPIB, GAST, HNRNPL, CCT4, GTF3C4, UBE2M, GINS3, MRPL3, NDUFA2, PSMG4, IRF4, NAE1, CIT, HNRNPA2B1, KLF16, PEX12, UBL5, YWHAZ, WDR24,
ISCA2, SOD1, LARS2, CIAO1, NDUFA1, BLNK, GTF2I, DSN1, CACNG8, VPS18, IRAK1, UBA3, DAD1, RPL38, PEX5L, SRP19, SUDS3, SKA2, VPS16, GRSF1, PTPMT1, PDCD5, PDRG1, YY1, TMEM150C,
RPL13A, TDP2, SARS1, GEMIN5, RPF2, PRPF38A, TRMT6, AURKA, SLC20A1, PPP6R1, NPAT, SDSL, RBSN, CPOX, HMGB2, RAD9A, PDPK1, ARL2, HCFC1, RPL11, RPUSD4, WASHC1, BRF2, RPS18, RRAGA,
UTP14A, CSTB, MED21, SDHC, LRPPRC, NFKB1, GMPPB, LILRB1, CDC6, COX6B2, RPS5, MRPS14, ABCD1, KIR3DL2, RPL19, KLK14, ZNG1A, MED23, WARS2, DCPS, EMC4, GTPBP4, PAK1IP1, AASDHPPT, EIF3I,
SNRPA, TRIM28, HUS1, SCAP, PSMB3, PSMB2, NASP, PSMA5, SCD, MBTPS2, UBTF, POLR3A, TAMM41, UBE2I, NEDD8, DHX35, RPL15, ARID1A, LSS, MRPL36, BRD4, CARS2, SPDYE5, POLA1, SMC2,
RCC1L, NDUFAF3, TUBB, INCENP, RPP14, MRPL44, POLR2C, PSMB7, GAPDH, NSMCE2, ECT2, CENATAC, RAC2, C6orf136, SUMO2, STRAP, ZNF234, GOLGA6L10, KCTD5, KHDRBS1, MRPL54, AFG2A, CBLC, JAK1, PLCG2,
HEATR1, INTS8, FDPS, KAT5, DUSP11, GNAS, RPLP0, RBM39, ACTR2, NDUFA6, DONSON, MRPL53, PBK, CCNH, RAN, MAD2L2, SIVA1, CDK4, CNOT8, MED8, RANGAP1, ELOF1, MMACHC, NDUFS5, NLRP9,
DHODH, MRPL4, RPL34, SQLE, CHD8, DCAF7, RSL1D1, SOD2, XPO5, AP2S1, GEMIN2, SF1, ATP6V1H, AURKC, MRGBP, SF3B1, LAMTOR3, PRMT1, SUPT4H1, ANAPC1, FKBP8, HNRNPH1, ARFRP1, DNM1, TEDC2,
NOC4L, GCN1, ACSL3, ATP5F1D, CHAF1A, PRC1, CENPN, HSD17B10, SRPRB, SNRPF, HDAC3, GTF2E2, MRPL10, SGO1, RNGTT, HMBS, PLK1, TRIAP1, BCS1L, COX15, AGPAT1, ESS2, CTU1, LAMTOR2, MBD1,
NDUFA5, CTDP1, MBTPS1, PIK3R1, PRPF19, DET1, NLE1, WDR1, PEX2, POLD1, POLR3B, VAV1, RPS14, NOL8, ZNF324B, ICE2, UBE2T, VARS2, DDX6, TSR1, TUBG1, FAM50A, HIGD2A, BUB1B, CSK,
COMMD1, ANTKMT, COPA, RPS21, RPS3, LSM2, GATB, SERTAD1, BYSL, C1orf226, NDUFS2, PSMA4, BMS1, CDC45, HSPA9, PSMA3, CDIN1, HNRNPK, TUBD1, ZCCHC9, HAUS4, PGS1, TNFRSF1B, TEDC1, IKZF1,
H4C11, ANGEL1, ATP5PD, SPDYE2, RPL30, WDR3, WIPI2, ATP5PO, MTG1, YARS1, KEAP1, FLAD1, MTBP, NECTIN2, PMM2, PTPN23, ART5, IKBKB, SDHB, DNAJC11, EBF1, MYH9, RPS26, TFRC, RER1,
CEP97, PPP4R2, IGBP1, PEX10, CCNC, EFTUD2, RPL9, EMP3, NFS1, SFPQ, MALT1, UGP2, ARPC2, CHEK1, FAU, SAFB, PES1, SRSF3, ELOB, NDOR1, RBCK1, MYC, TONSL, RTF1, H2BC12,
RPS8, ANGPTL8, PHB2, EIF2B2, HUWE1, FAM234B, CUL1, EIF3K, DPH3, PPP2R1A, SARS2, WDR83, NDUFB7, SRSF10, OIP5, RPL3, ZNHIT2, GLRX5, LSM11, CIAO3, HPDL, OR5C1, UBE2Q2P16, ZNF446, RAD51,
SASS6, ZBTB45, PSMA1, TRNAU1AP, MCM6, RPS29, NIPBL, FANCG, SNRNP25, TSR2, PPIH, PPWD1, PUF60, RPL6, SH3PXD2A, TICRR, CD79A, CSE1L, PSMC4, CHP1, EXOSC6, ICE1, UQCC2, ANAPC5, DCUN1D1,
DLST, NDUFV1, RALGAPB, TGIF1, IBA57, KPNB1, LIPT2, DAP3, CCDC86, SPDYE3, HAUS2, BUB3, AP1S1, METTL17, PSMD8, RPL7L1, SP1, UBE2Q1, YJU2, KTI12, MZF1, SIGLEC5, LIAS, TTC27, RPS24,
WARS1, ACOX1, TTK, GFM1, RPSA, POLR2J, AP3B1, AKIRIN2, STT3A, SKIC8, ANAPC2, DARS1, LRRC37A3, PLK3, GNB1L, NAA38, SAFB2, SEPHS1, FECH, MVK, GTF3C1, NGRN, TLCD1, ZW10, DARS2,
PTPA, USP22, ARHGEF3, MARS2, CS, HSPE1, RHOT2, SACM1L, RBBP4, REEP6, CENPM, GINS4, ADM5, CDC73, POLR1C, RTN4IP1, MED17, DUX4L8, MTERF4, SEPSECS, PRPF31, NFYC, STAG2, BANF1, CAP1,
FBXW11, TARDBP, BCAS2, RB1CC1, ZNF264, MMGT1, PGGT1B, SRCAP, SRSF2, TMBIM1, ZMAT2, LSM12, EIF2S3, MIOS, AHCY, WDR82, ABCB7, CDC23, NUP93, MSMO1, ELOC, CPSF1, COPS4, NCBP1, NDRG3,
TARS2, DSG4, USP7, CDCA5, PPP4C, SEM1, CFAP298, XAB2, HGS, IMPDH2, NCAPD3, KAT8, NRF1, POLR2D, BCL2, CEPT1, HEATR3, BRMS1, DHX37, NUTM2A, CHMP7, POP5, PTPN1, U2AF2, SGF29,
RTCB, NPLOC4, NOL12, THAP11, LONP1, PDAP1, ANKRD54, MDN1, KLK15, MDC1, NUMA1, TWNK, OPA3, PTDSS1, VPS45, IREB2, DCAF13, NSUN4, TBCA, SLC27A5, ETFB, SMC6, PUS1, MRPL24, ZFP28,
TMEM208, UQCRC2, DQX1, ANLN, SCGB2A1, TXLNG, API5, NOP56, POLG, SMARCAL1, KMT5B, TMEM258, VPS37B, ADSS2, ABCG5, CCNJ, FANCL, ACTL8, RDH13, ABHD11, DHX15, ATXN7L3, PRPF39, MIDEAS, LILRB3,
XRCC4, DDB1, DDI2, SPOP, RPRD1B, CRLS1, SHQ1, DHFR, NDUFC1, DYNLRB1, COA3, MRPS25, IRX2-DT, GAS2L3, HHIPL2, RIMS4, PCDHA1, SCX, USP17L11, SYP, THBS1, CLIP4, DNALI1, CD34, ABCD3,
DCUN1D2, GALNT13-AS1, CYP4F11, EFCAB13, CBX5, ARHGAP44, LZTFL1, LONRF1, MOB1B, FAM177A1, TNFSF4, GLOD5, CCDC142, ACSS2, ZNF80, CD244, GNAT2, OR4A16, OPHN1, BMP1, MCOLN3, KMO, TMEM18, BCAN, OR10AG1,
PRY, TPCN1, SOCS4, CAP2, CNTROB, TRIM6, EIF2AK3, LRRC3B, NAIP, KRTAP10-2, RGS4, ZNF24, OR4C12, ZNF501, PRDM6, FKBP15, PCDHGA1, DENND2D, CDY1, MMP7, MGAM, SESTD1, CEP41, MAN2A2, OR4L1,
IL1RAPL1, AKR1C1, CENPS, NRXN1, OR1E1, TAGLN, AADACL2, CCDC138, STAU2, GABRA2, RPRD1A, TAS2R20, IMPG1, KMT2A, TP63, ELMO2, PCYOX1, ELK4, R3HDM2, ZIC3, IFNB1, NCOA2, VN1R4, TATDN3, ESD,
ZFP3, CASP1, ADAMTS9, DPP10, GABRA3, RRAGB, TRAK2, VSTM2B, SLC12A8, UGT1A1, IL1RAPL2, CRIP1, DEFA1, LRRN3, PLA2G1B, DRC9, SHOX, SLC47A2, SPTB, ITGAX, THSD7B, CPAMD8, DHRS4L1, MPZL3, BBS10,
ARHGDIB, LYLDT1, DSC2, SPANXA1, ZNF683, TMEM181, SPATA31G1, MELK, ACKR2, OR10G4, RORA, FGD1, GPR78, HNRNPCL1, SEMG2, PHYKPL, FARP1, FN3K, FAM185A, PLIN3, RECQL5, RUNDC3B, USP43, BLCAP, TBC1D14,
SLC26A6, BCLAF3, EYA4, ADGRG2, SPECC1L, TRAM2, MAP4K3, SCGB3A2, HIGD1B, THSD1, MTUS2, CA2, OR5T1, PTPRK, MSRB3, OR5D18, SASH1, FAM193A, ADAD1, MAT2B, PPT1, ZNF106, ZFP42, GAGE1, PDE6G,
PAWR, PRCC, TNIP2, PLSCR4, TEX35, CREB3L3, CEMIP2, MED12L, ALDOC, PIK3CG, RAB2A, NTAQ1, DLG1, RHBDF2, LXN, RPA4, AMDHD2, OR9K2, RERG, GJB7, LIPF, ZSCAN29, SLC35A5, TRAPPC2L, RGN,
BEX1, HERC5, PSG9, TOX3, YWHAH-AS1, SCML2, WNT8B, BPNT2, S100P, OR9G1, ESAM, FGF10, HEBP1, NLRP14, SLC25A6, ANKRD28, TLCD4, SUN3, HLA-DOA, TMEM42, ZSCAN9, PIP, ATP6V1G3, DTX3L, CDC42EP3,
CDH6, FERMT1, TMCO2, DNAJC21, SPANXB1, SVIL, AGTPBP1, CSNK1G2, MGP, NEK10, GNE, USP44, GNPDA1, PRM3, C1orf54, CEACAM6, MESP2, EPB41L2, TRMU, FMR1NB, LIMD1, MKKS, MLLT1, STOML3, IFNK,
C12orf42, HMOX2, SCRN3, SGK2, ZSCAN21, KCNJ13, HBD, NXN, METTL25, OSBPL1A, CLINT1, MAPKAPK3, PEA15, DNAJC13, GALK2, KLRF1, ERAP1, CLDN12, KCNMB2, GABBR2, IGF2BP1, BTLA, CSN3, HDAC7, SSX5,
CRISP3, RECQL, TAS2R19, ABLIM1, PHKB, AP3S1, CDH26, CRISPLD1, BKGD, BBIP1, PKD1L1, PIBF1, ZNF260, C14orf39, ULBP1, CHN1, MIIP, OR2T10, OR56A3, SLC30A10, PALS2, CDKL2, PPP1R3C, SAR1A, SLC22A8,
MMP3, MAP2K3, SNX25, RAB1A, WDR35, ARHGEF6, ZMPSTE24, DNAH14, FOXP4, KIF3B, CT47A1, OR6C75, XKRY, LY6G6D, MTCP1, SPMAP2L, TMEM65, YTHDF3, ITIH2, PLSCR1, USP42, FLACC1, DOP1A, UBR3, NEK5,
PPP3CB, ERLEC1, DBT, HTR2B, ANKMY2, CORO2A, ASB5, MFSD8, NR5A2, HOXD1, PDK4, SGPP2, SLC17A1, ACOT1, KCNIP4, KHNYN, LIMS3, SPIN2A, BROX, DNMT3L, KLF7, SP8, HIVEP3, PIGR, SLCO1B1,
COX7A1, CST9L, HBE1, HELZ, JRKL, PPP1R3G, ZNF226, IPO8, IDUA, SERPINB6, ROBO1, NXPE4, TBPL1, DUSP7, PCDH11X, ITGA6, RGS8, CBR4, H2BW1, PLA2G2D, PRKRA, TMOD3, VWA2, ZNF735, BAZ1B,
C1GALT1C1, USP30, XKR8, CXCR5, GALNT5, CUL4B, ITIH6, TMEM61, CEP76, BLTP3B, CCDC186, GREB1L, NEK4, PIP4K2B, SENP1, GSG1L, IL12B, POU4F2, ELAVL4, GBP6, ANKRD34A, RXFP1, USP28, MAN1A2, OR4C6,
LRCH2, AKR1E2, MMP10, CRY1, DNAJC5, OBI1, XDH, FAM149B1, FAM229A, ACTRT1, CATSPERB, MOXD1, TCN1, TOGARAM2, TBCK, ANO6, C16orf86, CAPS2, ARX, AMOT, TMEM71, FHIP1A, RXFP3, SIM1, STK36,
CEP70, SLC75A1, LAMA3, DHX40, EVX2, PAPPA, SLC16A14, CREBL2, STRIP1, LUM, DMC1, CARD17P, DUSP19, LPIN2, TBX22, CBLB, MYO1H, PTPN6, STX19, CHST7, FDCSP, CBLIF, OR13A1, ZFP92, SYAP1,
TES, TBC1D32, SPSB4, SULT1C3, KLHL7, AIMP1, OR52E4, ALK, HEPACAM, LRRC15, CPA2, TMEM269, PPP1R1C, TFAP4, ADCY9, NF1, PPP1R13B, LUZP4, URAD, CD248, CTNNA3, CPLX4, SFRP5, SLC43A2, TRPC5OS,
PRAMEF12, TFAP2B, TMEM123, DYNC2LI1, SLC25A37, SUMF1, CDKN2C, CFAP47, TAS2R43, GPR107, CEBPB, BCL6B, ITSN1, PATL1, IQCB1, ARV1, ASB15, PDE10A, FASLG, ZNF630, CTBS, DST, SLC6A5, PPP2R2C, SIRT7,
CCDC27, EPB42, GUCD1, SHROOM2, AKR1C3, RASL11B, SHC3, CFAP20DC, ELAVL2, OR8D4, GMNC, MAP2K5, VEGFC, KRTAP26-1, SNX11, AICDA, ST3GAL4, LCOR, VSIG1, JADE3, LINC03043, HMGCLL1, ITGB4, BPY2, CMYA5,
HELZ2, PDGFRL, SPOCK3, SMIM18, C19orf67, ARFGEF2, DAG1, ODR4, PRODH, CORT, SP140L, PSCA, CORO2B, SLN, STRADB, PPFIBP2, PTPRA, MTCL3, COX7B2, CCR2, GC, RND1, AMMECR1, CCDC42, CREB5,
TSPAN13, SVEP1, ADD3, MAGEB17, E2F2, VAMP2, CCDC50, CCL23, CGA, DGKD, MTM1, CMTM4, FSHR, METTL21C, PHEX, RABL3, SPINK9, RASA2, ABCA13, ANKRD13A, ANKRD13C, OR4C16, TEC, ACMSD, STAP1,
ERMARD, CIC, GUCY2D, PREP, URGCP, CADM2, CAMK2N1, TRIM29, PLOD1, FAM107B, BABAM2, NEB, ZFYVE27, TBC1D22B, ARHGAP18, PRSS35, ZMYND12, ZNF624, EXOC6, GOLGB1, UNC5C, HSPE1-MOB4, TNNI3K, DLG2, HTRA3,
ZDHHC18, LRP12, H3C6, BORCS6, CRNN, LINC02876, FAM209A, TEX13B, FEZ1, FGD6, OR4P4, S100A16, INVS, MTMR4, KLHL23, BBS2, CXorf51A, MYO1C, ZCCHC4, EGFL6, CHRNA3, ATE1, ARPC1B, GALNT10, OSTM1,
CLIC2, TENT2, ERGIC1, LINGO3, DEPDC1, KBTBD12, ODAPH, SYN1, MAP3K21, RSPO3, TRPM7, DCAF12, NRK, OR2T33, RCVRN, SLC39A9, PRAMEF16, KLRC3, ZNF382, PPBP, IFT25, ZNF385D, PIANP, PRDM4, SPNS1,
INTS6L, INTS12, ADAM28, KYNU, STRN, LRRTM1, G3BP1, LYST, ECHDC1, NABP1, AFMID, AFTPH, NR3C1, ZNF705B, SEC23B, SLC25A32, GYPE, TM2D2, IGF2BP3, TIA1, RMND5B, PLCH1, CDON, TRIB2, HOXC10,
CLDN1, GGCT, NLK, QTRT2, TRPV2, MTHFR, LDOC1, MAPK11, PTPN18, RAB14, OR2T5, ARL13A, MAP2K6, UFC1, C11orf97, ASZ1, ATP10A, ESYT2, AP1B1, FHL5, CLCN1, INTS6, VAPA, DCX, SAMD1,
CD3E, L3HYPDH, CD200R1, RABGEF1, BORCS7, ZFYVE28, PRELID3A, TBK1, GDPD2, AMBRA1, UBAP2L, GRB2, CYP51A1, NLRC4, EZR, KCNT2, TNIP1, AKR1C2, CSNK2A2, AP1M1

Cells: TMD8 (Lymphoma or Leukaemia Cell Line)
Setup: Timecourse, 14 Doublings
Phenotype: cell proliferation
